Screen: Genes required for C. trachomatis invasion in HT-29, Chlamydia trachomatis 50.0 MOI
Species: Homo sapiens
Database: BioGRID ORCS
Description: The authors performed four replicates for genes whose loss prevented C. trachomatis invasion as measured by a fluorescent reporter. They report the replicate results separately, but considered hits to be those with a p-value<0.001 in at least two of the four replicates. Those hits have been designated for replicate 4 results.
Cells: HT-29 (Colonic Adenocarcinoma Cell Line)
Setup: Bacteria Exposure, 21 Hours, Chlamydia trachomatis 50.0 MOI
Phenotype: response to bacteria
Library: Avana (CRISPRn, knockout, Cas9)
Format: Pool, phenotype screen
Genes scored: 18647
Analysis: MaGeCK
Study: Park JS (2019), PMID 30590252

Hits (17):
- EXT2 (exostosin glycosyltransferase 2): MaGeCK Score 1.42e-12
- SLC35B2 (solute carrier family 35 member B2): MaGeCK Score 1.6e-10
- XYLT2 (xylosyltransferase 2): MaGeCK Score 4.05e-07
- B3GAT3 (beta-1,3-glucuronyltransferase 3): MaGeCK Score 4.41e-07
- EXTL3 (exostosin like glycosyltransferase 3): MaGeCK Score 4.54e-07
- COPA (coat protein complex I subunit alpha): MaGeCK Score 2.24e-05
- TMED10 (transmembrane p24 trafficking protein 10): MaGeCK Score 3.8e-05
- EXT1 (exostosin glycosyltransferase 1): MaGeCK Score 4.62e-05
- TMEM165 (transmembrane protein 165): MaGeCK Score 9.66e-05
- ARPC4-TTLL3 (ARPC4-TTLL3 readthrough): MaGeCK Score 0.000316
- COPG1 (coat protein complex I subunit gamma 1): MaGeCK Score 0.000357
- UNC50 (unc-50 inner nuclear membrane RNA binding protein): MaGeCK Score 0.000413
- SLC39A9 (solute carrier family 39 member 9): MaGeCK Score 0.000435
- COG2 (component of oligomeric golgi complex 2): MaGeCK Score 0.000454
- ARPC4 (actin related protein 2/3 complex subunit 4): MaGeCK Score 0.0043
- B3GALT6 (beta-1,3-galactosyltransferase 6): MaGeCK Score 0.0133
- RAC1 (Rac family small GTPase 1): MaGeCK Score 0.0947
